# Pitolisant

Organism: Homo sapiens
Source: Harmonizome dataset DeepCoverMOA Drug Mechanisms of Action
Set type: drug perturbation
Association: gene-small molecule associations by differential expression of gene following small molecule perturbation
Measurement: protein expression by mass spectrometry

High expression (100):
MYH7 PPIE KICS2 FDFT1 RNF145 SET SQLE CERS4 FBRSL1 PNPO TBC1D16 MYH2 HMGCS1 ANKRD39 COA5 HSP90AB1 RGN ITFG2 DR1 ZNF776 MSMO1 JPT1 PRKX PEA15 S100A4
YAF2 GAS2L3 CYP24A1 OSER1 METTL22 WNT10B MIGA2 HSD17B7 PCSK9 ZNF557 GMDS DNAJC6 IDI1 F2RL1 MAGEF1 AMOTL1 ANGPTL4 BMP4 ODC1 B4GALT5 ZNF224 CENPK HMGB2 PTMA SIVA1
ATP6V1F POLR2J EEPD1 SCARA3 TBC1D14 ZNF646 ARMC7 SELENOI SUMO1 TPM1 KCTD17 EAF1 PKNOX1 WDR20 RNF220 TMEM98 TNFRSF1A MAP7D3 KDM3A MAZ SLC38A2 WNT16 MYLK CHCHD2P9 HPCAL4
NMU NAPB MVB12B S100A2 BAIAP2 RPS21 MOSPD3 COA7 CIAO3 PFKFB4 ANP32A KHDRBS1 ZNRF1 RASA4 RNF114 FKBP1A MISO1 RPS26P11 NTN1 RBM3 CHCHD4 CERK IFITM3 NARF RPL37A

Low expression (100):
TAFAZZIN, SYN2, DEDD2, ALPK3, HRH1, MERTK, TTLL4, PLXNA3, KMT2B, KSR2, RFX2, NLRP1, AZGP1, ARHGEF40, CGNL1, NCKAP1L, IRAK2, PDP2, PIGL, NUDT14, EPB41L1, SERF2, NAAA, B3GALNT2, SIRAL1,
DEDD, MXRA7, SLC25A28, PYGM, LRP10, PSMB9, ADCY7, PIP, RAB40C, TMEM14C, CARD10, TRIM9, IFIT1, SNX25, ZNF594, MROH6, GLI4, SERPING1, TMEM179B, JUN, REEP1, IFT22, SNAP91, TYSND1, ACTA1,
ZNF623, ZRSR2, OGG1, PMF1, CDK2AP1, SH3TC2, ENPP4, ASIC1, MCF2L, PDE2A, PSEN2, XRCC5, ZDHHC8, OAF, SLC38A9, PCSK5, THBS2, CASZ1, ZBTB12, COL14A1, TCEANC2, CKM, SEMA3B, PLEKHA3, TMEM135,
WARS2, VEZT, ARHGEF28, BBS1, YIPF1, ABTB1, KLF3, FEZ2, CYP4F11, TNFRSF6B, KCTD18, TTC17, FLYWCH1, MYH4, SEC11C, HSPA14, WWOX, PLEKHG4, TSPAN15, SNX13, OSBPL7, ACTB, SLC67A1, H1-0, AASS

Link: https://pubchem.ncbi.nlm.nih.gov/compound/9948102
